# LJP007 PC3 24H-WZ-4002-0.37

Organism: Homo sapiens
Source: Enrichr library LINCS L1000 Chem Pert
Set type: genes differentially expressed after treatment with a drug or compound
Resource: https://clue.io/

Up-regulated or higher (45):
SERPINB2 CFD TFAP2B HSPD1 CCN3 TGM2 SPRR3 TBX2 RRAGD LMOD1 S100A8 MYH11 SMURF2 OSBPL1A MYLK BTG1 SLC24A3 GET1 TRIM14 ACTG2 HSD17B6 KDM5A MAOB SERPINB1 SOX9
KRT6B UCHL1 PPP1R3C HOPX ADGRG6 ME1 TNC CNN1 TPD52L1 CAMP S100A7 SPRR2B PLN PCP4 IFI44L TFPI DES BBOX1 SPRR1B TM4SF1

Down-regulated or lower (20):
ALDH7A1, BTG2, C2CD5, CYBA, DHRS2, GDF15, GPX1, ID1, ID3, LGALS3BP, NQO1, NR3C1, PRKAR2B, PTCH1, SCGB2A1, SCUBE2, SERPINA1, SLC2A10, STXBP2, WFDC2
